Organism: Mus musculus
Source: Enrichr library Disease Perturbations from GEO
Set type: genes differentially expressed in disease samples or models against controls
Resource: http://www.ncbi.nlm.nih.gov/geo/

Up-regulated or higher (238):
Csrnp1, Zbtb16, Tfec, Ccna2, Znfx1, Bmp2, Zfp52, Cd36, Angpt2, 5031426D15Rik, Ogn, P2rx1, Gem, Thbs1, Frem2, Mylk2, Serping1, Mlxip, Btg2, Cxcl13, Fbxo30, Ints6l, Calhm6, Mmp2, Hba-a2,
Pdk4, Gnai1, Gm6277, Gadd45b, Cxcl1, Tasl2, Gsta1, Icam1, H2-Ab1, 6030422H21Rik, Adamts9, Rusc2, Ankrd1, Slc6a13, Tmem38b, Sat1, Map3k8, Hsph1, Fpr2, Cybb, Frem1, Agmo, Adm, Enc1, LOC100038947,
Ahsa2, Grp, Slfnlnc, St3gal5, Csgalnact1, Stab2, Ly96, Fancb, Fabp4, Hapstr2, E2f7, Ppp1r18, Rgs18, C1qtnf3, Elmod1, Cxcl9, Ptprv, Pf4, Bmper, Mcf2l, Cebpb, Errfi1, Lrg1, Rrm2, Mmp17,
Ctsk, Slc10a6, Ect2, Jdp2, Ms4a4c, H19, 3930401B19Rik, Xdh, Mpeg1, Gm14226, Angpt4, Net1, Dapk2, Arhgef37, Zmym1, Tgfb3, Clk4, Gsta2, Calhm5, Plxna2, Rhod, Irs2, Dnaja4, Frmd3, Cdca7l,
Hey1, Tyrobp, Stab1, Zfp335, Ptgs2, Gpihbp1, LOC100503214, Tnnt2, B330016D10Rik, Ctps1, Cdc42ep4, Smad6, Nr4a1, Klhl6, Endou, A930013F10Rik, Fam167b, Pkia, Lilrb4a, Gdnf, Hbb-b2, Vegfc, Edn1, Ctss, Rbfox1,
Esm1, Hecw2, H2-Aa, Cdkn1a, Has3, Themis2, Fblim1, Clec1b, H2ac23, Fos, Serpina3n, Col8a1, Gbp2b, Map4k3, 5830469G19Rik, Lgals3, Gabrb1, Filip1l, Snca, Gm17501, A330068G13Rik, Ube2c, Tbx2, Banp, S1pr1,
Gm19313, Maff, Pparg, Hmgcs2, Cxcr4, Shb, Pcgf5, 9130008F23Rik, Tnfrsf12a, Dusp14, Prkar2b, Plod2, Angptl4, Sgms1, Homer1, Myo7a, Hmgn5, Slco4a1, Dll4, Tro, Prkch, Itgb2, Chil3, 5730409N24Rik, Irf8,
Dbf4, Serpinb6b, Klf15, H3c4, Il18bp, Ear12, Adam12, Ear3, Slc22a23, Hbb-b1, Opcml, Pmaip1, Abcb1a, Cp, Hspa1b, Clec4a3, Stip1, Tead2, Hdc, Hspa8, Cdk1, Atoh8, D9Ertd720e, Baz1a, AI464196,
Lyz2, Bok, Plvap, Six4, Stbd1, Fcer1g, Ear2, Dcbld1, Cd74, Arrdc2, Spink8, Eda2r, Mki67, Noct, A930026B05Rik, Uchl1, Ccdc68, Serpine1, Dnajb1, D11Ertd80e, Ccn1, Myrip, Tlr4, 1200016E24RIK, Cdo1,
Ddit4, Klf6, Hspa1a, Dusp1, H3c14, Gas1, Gda, Serpina3g, Neurl1b, Alas2, Gpr65, C77673, Gpr4

Down-regulated or lower (361):
0710001D07Rik, 2310030G06Rik, 2610306M01Rik, 2810433D01Rik, 4122401K19Rik, 9130022E09, Aard, Aarsd1, Aass, Abhd1, Acsm2, Acy3, Adat2, Adh1, Adhfe1, Adrb2, AI314604, AI448005, AI844685, Aifm3, Akr1b7, Akr1c21, Alad, Aldh5a1, Aldob,
Alkbh6, Alkbh7, Amdhd2, Amn, Ankrd52, Dao, Apeh, Aptx, Arhgap32, Asl, Aspa, Ass1, Astn2, Atosa, Atp4a, Atp6v1b1, AW552393, B3galnt1, B9d1, Bacc1, Baiap3, Bbs1, Bcam, Bckdhb, Bdh2,
Bex1, Blnk, C3, Ca4, Calca, Carns1, Ccdc107, Ccdc122, Ccdc198, Cd40, Cd99, Cdc50b, Cdh16, Cdh2, Cenpv, Cep83os, Ces1d, Ces1f, Ces2e, Ces2g, Chchd10, Chchd6, Chdh, Cirbp, Clcnkb,
Cldn10, Cldn16, Cldn8, Clic3, Clstn2, Cltrn, Cluh, Cmbl, Cnpy3, Coasy, Coil, Col15a1, Col23a1, Coxfa4l2, Csprs, Cst12, Ctsh, Cxcl12, Cyfip2, Cyp2a5, Cyp2e1, Cyp2j5, Cyp2s1, Dbp, Dcxr,
Ddt, Dkk3, Dzank1, E230008J23Rik, Echs1, Eefsec, Efemp1, Efhd1, Egf, Egr1, Emc9, Enpp1, Hlf, Epcam, Ephb1, Ephx2, Etfbkmt, Exosc5, F13b, Fah, Fahd1, Fbp1, Fdx2, Fgfbp1, Flrt3,
Flt3l, Fndc5, Folr1, Fuom, Fus, Fut9, Fxyd2, Fxyd6, G6pc1, Galk1, Glod5, Gm13889, Gm266, Grhpr, Grip1, Gstm5, Gstt2, Ngb, H2-T7, H2ac19, H2bc21, H4c8, Haghl, Hao2, Haus1,
Haus4, Hbegf, Hddc2, Hpn, Hs3st3a1, Hsd3b4, Ifi27l2a, Ifnz, Igfbp6, Igh-VJ558, Igkv6-23, Il33, Inmt, Islr, Itfg2, Jchain, Kap, Kcna5, Kcnh1, Kcnj10, Kcnj16, Kcnk1, Kcnu1, Keg1, Klhl14,
Klhl29, Krt7, Krt80, Kyat3, L3hypdh, LOC100505161, LOC100505274, Lrp2, Lrrc1, Lypd6b, Mcrip2, Mdk, Me3, Meox1, Met, Mettl24, Miox, Morn2, Mpv17l2, Mrpl55, Mrps27, Mtbp, Mterf4, Mustn1, Myl7,
Naa10, Nat8, Nat8f1, Nat8f5, Nipsnap1, Nmb, Nme3, Nradd, Nrip2, Ntf3, Nudt14, Pah, Pamr1, Pantr1, Pappa2, Paqr3, Pcbd1, Pcp4, Pcp4l1, Pdk2, Pdzk1, Pdzk1ip1, Pgcka1, Ggt1, Pigr,
Pkhd1, Pla1a, Pld6, Plet1os, Pold2, Pop4, Postn, Pou3f3, Ppargc1a, Ppp1r1a, Prkcq, Prss8, Prxl2b, Psmb9, Ptger2, Ptger3, Pgf, Ptgir, Ptprr, Pxmp2, Pygl, Pygm, Rab3b, Rasl12, Rdh1,
Ren1, Rnf128, Rogdi, Rps4l, Rps6ka1, Rrad, Rsph9, Scg5, Scn4b, Scn7a, Sdr42e1, Selenbp1, Sema3c, Serpina1a, Serpina1b, Serpinb1a, Serpinf2, Sfrp1, Sgk2, Slc15a2, Slc16a12, Slc16a7, Slc17a1, Slc17a3, Slc18a2,
Slc22a1, Slc22a22, Slc22a30, Slc25a1, Slc25a35, Slc27a2, Slc2a2, Slc34a1, Slc35g1, Slc37a4, Slc3a1, Slc47a1, Slc5a1, Slc5a12, Slc5a2, Slc7a13, Slc7a8, Slc7a9, Slc9a2, Slco1a6, Smim8, Snapc1, Sncg, Sned1, Snx31,
Sord, Sorl1, Sox8, Spa17, Spata7, Spink1, Spsb4, Stard10, Stmn2, Sult1c2, Tamm41, Tceanc, Tenm2, Tent5a, Tesc, Tesk2, Tet1, Tfap2b, Tgfbi, Tinag, Tlr7, Tmem174, Tmem178, Tmem182, Tmem205,
Tmem207, Tmem213, Tmem231, Tmem52b, Tmem72, Tmigd1, Tnfsf13, Tnxb, Tox2, Tox3, Trabd2b, Trarg1, Trpt1, Ttc36, Tubgcp2, Tuft1, Txnrd3, Ugt2b38, Ugt3a2, Umod, Usp18, Usp2, Vdr, Veph1, Vnn1,
Vstm4, Wfdc15b, Wfdc2, Wnk4, Xylb, Zcchc18, Zfand1, Zfp524, Zfp688, Zfp781b, Zmat4

Gene list: glomerulosclerosis DOID-0050851 mouse GSE20844 sample 492
Study: GSE20844
